5194442
Homo sapiens, DSigDB

Evidence: expression signature from Connectivity Map microarrays

Down in MCF7 cells (5):
EIF5A, STIP1, TRRAP, ACTB, ENO1

Up in MCF7 cells (25):
AKR1C1, AKR1C2, AKR1C3, DNAJB4, FOSL1, GCLM, HMOX1, HSPA1A, HSPA1B, HSPA6, MAFG, MIR22, MIR22HG, NDRG1, OSGIN1, SLC7A11, SYNM, TRIM16, TXNRD1, UGT1A1, UGT1A10, UGT1A4, UGT1A6, UGT1A8, UGT1A9

Down in PC3 cells (5):
COL5A2, IL1B, CYP1B1, MCM4, EIF5A

Up in PC3 cells (16):
AKR1B10, AKR1C1, AKR1C2, AKR1C3, FABP4, GCLM, HMOX1, HSPA1A, HSPA1B, MIR22, MIR22HG, PLIN2, SLC7A11, SQSTM1, TRIM16, UGDH
